BRD-A16581344_7226698_VCAP_24.0_h_10.0_um
Homo sapiens, Harmonizome dataset LINCS L1000 CMAP Signatures of Differentially Expressed Genes for Small Molecules

Set type: small molecule perturbation
Association: gene-small molecule associations by differential expression of gene following small molecule perturbation
Measurement: gene expression by L1000 assay

Increased expression (23):
- AKAP7 (A-kinase anchoring protein 7)
- YBX3 (Y-box binding protein 3)
- QDPR (quinoid dihydropteridine reductase)
- TKT (transketolase)
- LMNA (lamin A/C)
- CAST (calpastatin)
- LTBP3 (latent transforming growth factor beta binding protein 3)
- ECI2 (enoyl-CoA delta isomerase 2)
- PRKCH (protein kinase C eta)
- 1060P11.3
- PRAME (PRAME nuclear receptor transcriptional regulator)
- GNAS (GNAS complex locus)
- B4GALT1 (beta-1,4-galactosyltransferase 1)
- MARCKSL1 (MARCKS like 1)
- SNHG32 (small nucleolar RNA host gene 32)
- RARRES1 (retinoic acid receptor responder 1)
- HOXC6 (homeobox C6)
- MDK (midkine)
- TMEM47 (transmembrane protein 47)
- AKR1B10 (aldo-keto reductase family 1 member B10)
- NRN1 (neuritin 1)
- AQP3 (aquaporin 3 (Gill blood group))
- GDF15 (growth differentiation factor 15)

Decreased expression (20):
- CLEC2B (C-type lectin domain family 2 member B)
- WASHC5 (WASH complex subunit 5)
- P3H2 (prolyl 3-hydroxylase 2)
- HSP90B1 (heat shock protein 90 beta family member 1)
- RAD51C (RAD51 paralog C)
- SULF1 (sulfatase 1)
- RRM2 (ribonucleotide reductase regulatory subunit M2)
- IGKC (immunoglobulin kappa constant)
- PLEKHM1 (pleckstrin homology and RUN domain containing M1)
- POSTN (periostin)
- CELF2 (CUGBP Elav-like family member 2)
- THBS2 (thrombospondin 2)
- EIF5 (eukaryotic translation initiation factor 5)
- ENC1 (ectodermal-neural cortex 1)
- TGFB3 (transforming growth factor beta 3)
- RSU1 (Ras suppressor protein 1)
- NOTCH1 (notch receptor 1)
- CADM1 (cell adhesion molecule 1)
- FRS2 (fibroblast growth factor receptor substrate 2)
- AURKB (aurora kinase B)
